LJP008 HEPG2 24H-CGK-733-10
Homo sapiens, Enrichr library LINCS L1000 Chem Pert

Set type: genes differentially expressed after treatment with a drug or compound
Resource: https://clue.io/

Up-regulated or higher (146):
ACBD3, ACSL1, ALDH3A1, ANO1, ANXA3, AOC1, APOD, AREG, ARHGEF2, ASNS, ATF4, BASP1, BCAT1, BHLHE41, CCR7, CD55, CD9, CDKN1A, CEACAM1, CEACAM6, CEBPG, CFLAR, CHI3L1, CHIC2, CLDN3,
CLDN4, CLGN, CRISP3, CSGALNACT1, CST1, CTSL, CXCL8, CYP1B1, DDIT3, DDIT4, DUSP1, DUSP5, EGR1, EGR2, EMP1, EREG, FGR, FHL2, FOSL1, FOXG1, FOXO3, GABARAPL1, GABRP, GCLC, GCLM,
GEM, GFPT1, GPR183, GPRC5A, GPX2, GRB10, GTPBP2, HBEGF, HERPUD1, HMGA1, HMOX1, HOXA10, HPSE, IER3, IFRD1, IGFBP3, ISOC1, KDM3A, KDM6B, KIF5B, KLK6, KYNU, LAMB3, LAMC2, LAPTM5,
LCN2, LCP1, LRP10, MAFF, MAFG, MANSC1, MAP1B, MICALL1, MLLT11, MMP12, MMP7, MSLN, MT1M, MTHFD2, MUC5B, MYC, NAMPT, NCF2, NEBL, NFIL3, NIBAN1, NOS3, NQO1, NR1D2, PDGFA,
PDLIM5, PDZD8, PHLDA2, PLA2G7, PLAUR, PLBD1, PPARG, PTPN12, PTX3, RASA1, RBM3, RHOF, RIOK3, S100A12, S100A6, S100P, SAT1, SERPINB5, SERPINE1, SLC7A1, SLC7A11, SOX9, SQSTM1, SRGN, STEAP1,
STX1A, TACSTD2, TALDO1, TM4SF1, TMEM87A, TMPRSS3, TNFAIP6, TNPO1, TSPAN5, TSPAN8, TUT7, TXNRD1, UCHL1, UPP1, VWF, WARS1, YARS1, ZBTB10, ZFAND1, ZFP36, ZYX

Down-regulated or lower (127):
- ABCC6 (ATP binding cassette subfamily C member 6)
- ADCY9 (adenylate cyclase 9)
- ADI1 (acireductone dioxygenase 1)
- AK4 (adenylate kinase 4)
- AKR7A2 (aldo-keto reductase family 7 member A2)
- ANXA2 (annexin A2)
- APOB (apolipoprotein B)
- AQP1 (aquaporin 1 (Colton blood group))
- B3GNT1
- BIRC5 (baculoviral IAP repeat containing 5)
- BZW2 (basic leucine zipper and W2 domains 2)
- C6orf62 (chromosome 6 open reading frame 62)
- CADM1 (cell adhesion molecule 1)
- CARHSP1 (calcium regulated heat stable protein 1)
- CAV1 (caveolin 1)
- CCNA2 (cyclin A2)
- CCNB2 (cyclin B2)
- CDC20 (cell division cycle 20)
- CDK1 (cyclin dependent kinase 1)
- CEBPA (CCAAT enhancer binding protein alpha)
- CENPF (centromere protein F)
- CFB (complement factor B)
- CFI (complement factor I)
- CHEK2 (checkpoint kinase 2)
- CITED2 (Cbp/p300 interacting transactivator with ED-rich tail 2)
- CKB (creatine kinase B)
- COL3A1 (collagen type III alpha 1 chain)
- CSRP2 (cysteine and glycine rich protein 2)
- CXCL12 (C-X-C motif chemokine ligand 12)
- DENND1B (DENN domain containing 1B)
- DHCR24 (24-dehydrocholesterol reductase)
- DHCR7 (7-dehydrocholesterol reductase)
- DMD (dystrophin)
- EFEMP1 (EGF-like fibulin extracellular matrix protein 1)
- EFNA1 (ephrin A1)
- ELP1 (elongator acetyltransferase complex subunit 1)
- ELP5 (elongator acetyltransferase complex subunit 5)
- ENO1 (enolase 1)
- ERBB2 (erb-b2 receptor tyrosine kinase 2)
- EXT1 (exostosin glycosyltransferase 1)
- FABP1 (fatty acid binding protein 1)
- FABP5 (fatty acid binding protein 5)
- FBLN1 (fibulin 1)
- FEN1 (flap structure-specific endonuclease 1)
- FHL1 (four and a half LIM domains 1)
- GALNT2 (polypeptide N-acetylgalactosaminyltransferase 2)
- GATM (glycine amidinotransferase)
- GCH1 (GTP cyclohydrolase 1)
- GINS1 (GINS complex subunit 1)
- GINS2 (GINS complex subunit 2)
- GJA1 (gap junction protein alpha 1)
- GPD1L (glycerol-3-phosphate dehydrogenase 1 like)
- GPX3 (glutathione peroxidase 3)
- GTF2A2 (general transcription factor IIA subunit 2)
- H2AX (H2A.X variant histone)
- HMGA2 (high mobility group AT-hook 2)
- HMGB3 (high mobility group box 3)
- HMGCS1 (3-hydroxy-3-methylglutaryl-CoA synthase 1)
- HSBP1 (heat shock factor binding protein 1)
- HSPB1 (heat shock protein family B (small) member 1)
- ID1 (inhibitor of DNA binding 1)
- ID3 (inhibitor of DNA binding 3)
- IFITM1 (interferon induced transmembrane protein 1)
- IFITM2 (interferon induced transmembrane protein 2)
- IFITM3 (interferon induced transmembrane protein 3)
- ITM2C (integral membrane protein 2C)
- KIF20A (kinesin family member 20A)
- LAMB1 (laminin subunit beta 1)
- LGALS3BP (galectin 3 binding protein)
- LPCAT1 (lysophosphatidylcholine acyltransferase 1)
- LUM (lumican)
- MAD2L1 (mitotic arrest deficient 2 like 1)
- MCAM (melanoma cell adhesion molecule)
- MCM3 (minichromosome maintenance complex component 3)
- NAT1 (N-acetyltransferase 1)
- NR1H2 (nuclear receptor subfamily 1 group H member 2)
- NREP (neuronal regeneration related protein)
- NUSAP1 (nucleolar and spindle associated protein 1)
- NUTF2 (nuclear transport factor 2)
- OLFML3 (olfactomedin like 3)
- PAFAH1B3 (platelet activating factor acetylhydrolase 1b catalytic subunit 3)
- PCLAF (PCNA clamp associated factor)
- PCNA (proliferating cell nuclear antigen)
- PGAM1 (phosphoglycerate mutase 1)
- PLK1 (polo like kinase 1)
- POLE2 (DNA polymerase epsilon 2, accessory subunit)
- PON2 (paraoxonase 2)
- PPP1R3C (protein phosphatase 1 regulatory subunit 3C)
- PTTG1 (PTTG1 regulator of sister chromatid separation, securin)
- PXDN (peroxidasin)
- PXMP2 (peroxisomal membrane protein 2)
- PYCARD (PYD and CARD domain containing)
- RAD51C (RAD51 paralog C)
- RARRES2 (retinoic acid receptor responder 2)
- RETREG1 (reticulophagy regulator 1)
- ROBO1 (roundabout guidance receptor 1)
- RRM2 (ribonucleotide reductase regulatory subunit M2)
- SCD (stearoyl-CoA desaturase)
- SERPINA1 (serpin family A member 1)
- SERPINA6 (serpin family A member 6)
- SERPINA7 (serpin family A member 7)
- SERPINF1 (serpin family F member 1)
- SERPING1 (serpin family G member 1)
- SKP2 (S-phase kinase associated protein 2)
- SNRNP25 (small nuclear ribonucleoprotein U11/U12 subunit 25)
- SOSTDC1 (sclerostin domain containing 1)
- SPARC (secreted protein acidic and cysteine rich)
- STMN1 (stathmin 1)
- SYBU (syntabulin)
- TCF7L2 (transcription factor 7 like 2)
- TFDP1 (transcription factor Dp-1)
- TK1 (thymidine kinase 1)
- TMEM106C (transmembrane protein 106C)
- TMEM14A (transmembrane protein 14A)
- TNFSF10 (TNF superfamily member 10)
- TNS3 (tensin 3)
- TOP2A (DNA topoisomerase II alpha)
- TPM1 (tropomyosin 1)
- TRIM14 (tripartite motif containing 14)
- TRIP13 (thyroid hormone receptor interactor 13)
- TSPAN13 (tetraspanin 13)
- TUBB (tubulin beta class I)
- TUSC3 (tumor suppressor candidate 3)
- TYMS (thymidylate synthetase)
- TYRP1 (tyrosinase related protein 1)
- UBE2C (ubiquitin conjugating enzyme E2 C)
- VDAC1 (voltage dependent anion channel 1)
